# parthenolide-2885

Organism: Homo sapiens
Source: Harmonizome dataset CMAP Signatures of Differentially Expressed Genes for Small Molecules
Set type: small molecule perturbation
Association: gene-small molecule associations by differential expression of gene following small molecule perturbation
Measurement: gene expression by microarray

Increased expression (99):
ADM, ADPRM, AEN, AMOTL2, ARAP2, ASNS, ATF3, BAIAP2, BANP, BTG2, BTN2A1, CASP9, CBR3, CCN1, CCN2, CD82, CDKL3, CDKN1A, CHAC1, CREM, CSRP2, CYLD, DAPK3, DDIT3, DDIT4,
DNAJB1, DNAJB4, DNAJB9, DUSP1, DUSP5, DYNC1LI2, ECPAS, EGR1, EPHA2, ERP44, FAM53C, FOSL1, FOSL2, GADD45A, GADD45B, H4C8, HERPUD1, HMOX1, HSPA6, HSPH1, ICOSLG, ID1, IER5, IL6R, JMJD6,
KCTD7, KDM3A, KLF2, KLF4, KLHL24, KLHL25, LIF, MAFF, MAFG, MAP3K13, MAP3K14, MEF2D, MICOS10P1, MIR22HG, MPP3, N4BP2L2, OSGIN1, P4HA2, PER1, PGF, PPFIA3, PPP1R15A, PRKRIP1, RGS2, SAT1,
SERPINI1, SESN1, SLC30A1, SLC6A6, SLC7A11, SMURF1, STYK1, TES, TNFSF9, TUFT1, TXNRD1, ULBP1, VAMP4, VEGFA, ZFP36, ZNF10, ZNF143, ZNF230, ZNF329, ZNF419, ZNF473, ZNF606, ZRSR2P1, ZYX

Decreased expression (99):
- ACKR3 (atypical chemokine receptor 3)
- ADGRA3 (adhesion G protein-coupled receptor A3)
- AGPAT5 (1-acylglycerol-3-phosphate O-acyltransferase 5)
- ARB2A (ARB2 cotranscriptional regulator A)
- ARL4A (ARF like GTPase 4A)
- ARMCX1 (armadillo repeat containing X-linked 1)
- ARMCX5 (armadillo repeat containing X-linked 5)
- B3GNT1
- BCL11B (BCL11 transcription factor B)
- BRINP3 (BMP/retinoic acid inducible neural specific 3)
- CCNE2 (cyclin E2)
- CYP26A1 (cytochrome P450 family 26 subfamily A member 1)
- E2F8 (E2F transcription factor 8)
- EGR3 (early growth response 3)
- EPHA4 (EPH receptor A4)
- EPN3 (epsin 3)
- ERCC6L (ERCC excision repair 6 like DNA helicase)
- ESPL1 (extra spindle pole bodies like 1, separase)
- ETAA1 (ETAA1 activator of ATR kinase)
- EVPL (envoplakin)
- F8 (coagulation factor VIII)
- FBXO5 (F-box protein 5)
- FJX1 (four-jointed box kinase 1)
- FKBPL (FKBP prolyl isomerase like)
- FLRT3 (fibronectin leucine rich transmembrane protein 3)
- FZD2 (frizzled class receptor 2)
- GEMIN4 (gem nuclear organelle associated protein 4)
- GLCE (glucuronic acid epimerase)
- GPR137B (G protein-coupled receptor 137B)
- GPR19 (G protein-coupled receptor 19)
- GUSBP3 (GUSB pseudogene 3)
- H4C3 (H4 clustered histone 3)
- HJURP (Holliday junction recognition protein)
- HOXC6 (homeobox C6)
- HTRA1 (HtrA serine peptidase 1)
- IMP3 (IMP U3 small nucleolar ribonucleoprotein 3)
- IRF2 (interferon regulatory factor 2)
- IRS1 (insulin receptor substrate 1)
- ITGA2 (integrin subunit alpha 2)
- KCNJ3 (potassium inwardly rectifying channel subfamily J member 3)
- KITLG (KIT ligand)
- LGR4 (leucine rich repeat containing G protein-coupled receptor 4)
- LOC100287590
- MAFB (MAF bZIP transcription factor B)
- MAT2A (methionine adenosyltransferase 2A)
- MCM3AP-AS1 (MCM3AP antisense RNA 1)
- MEIS1 (Meis homeobox 1)
- MEIS3P1 (Meis homeobox 3 pseudogene 1)
- MPPED2 (metallophosphoesterase domain containing 2)
- MSMB (microseminoprotein beta)
- NAT1 (N-acetyltransferase 1)
- NAV2 (neuron navigator 2)
- NFE2L3 (NFE2 like bZIP transcription factor 3)
- NKRF (NFKB repressing factor)
- NPY1R (neuropeptide Y receptor Y1)
- NT5DC2 (5'-nucleotidase domain containing 2)
- P2RY2 (purinergic receptor P2Y2)
- PARP12 (poly(ADP-ribose) polymerase family member 12)
- PARP16 (poly(ADP-ribose) polymerase family member 16)
- PIK3R1 (phosphoinositide-3-kinase regulatory subunit 1)
- PLK2 (polo like kinase 2)
- POLR1B (RNA polymerase I subunit B)
- POLR3B (RNA polymerase III subunit B)
- PPP1R3C (protein phosphatase 1 regulatory subunit 3C)
- PROS1 (protein S)
- PRR15L (proline rich 15 like)
- PRR3 (proline rich 3)
- RABL6 (RAB, member RAS oncogene family like 6)
- RASGRP1 (RAS guanyl releasing protein 1)
- RGS16 (regulator of G protein signaling 16)
- RIBC2 (RIB43A domain with coiled-coils 2)
- RRS1 (regulator of ribosome synthesis 1)
- SETD6 (SET domain containing 6, protein lysine methyltransferase)
- SKP2 (S-phase kinase associated protein 2)
- SNORA21 (small nucleolar RNA, H/ACA box 21)
- SPDL1 (spindle apparatus coiled-coil protein 1)
- STARD13 (StAR related lipid transfer domain containing 13)
- SYBU (syntabulin)
- TENT5A (terminal nucleotidyltransferase 5A)
- TMEM168 (transmembrane protein 168)
- TRAF5 (TNF receptor associated factor 5)
- TRIM32 (tripartite motif containing 32)
- TRIM45 (tripartite motif containing 45)
- TRIM52 (tripartite motif containing 52)
- TSEN2 (tRNA splicing endonuclease subunit 2)
- TSPYL5 (TSPY like 5)
- TUBA3D (tubulin alpha 3d)
- TUBGCP5 (tubulin gamma complex component 5)
- TXNIP (thioredoxin interacting protein)
- URB2 (URB2 ribosome biogenesis homolog)
- ZBED5 (zinc finger BED-type containing 5)
- ZBED8 (zinc finger BED-type containing 8)
- ZC3H3 (zinc finger CCCH-type containing 3)
- ZHX2 (zinc fingers and homeoboxes 2)
- ZIC1 (Zic family zinc finger 1)
- ZMAT3 (zinc finger matrin-type 3)
- ZMYND8 (zinc finger MYND-type containing 8)
- ZNF492 (zinc finger protein 492)
- ZNF532 (zinc finger protein 532)
